# LJP005 A549 24H-GDC-0980-3.33

Organism: Homo sapiens
Source: Enrichr library LINCS L1000 Chem Pert
Set type: genes differentially expressed after treatment with a drug or compound
Resource: https://clue.io/

Up-regulated or higher (116):
ABCA1 ABCC3 ABCG1 ADAMTS5 ADIRF AGTR1 AKT3 ALCAM AMIGO2 AREG ASMTL ATP9A AZGP1 BEX1 BEX3 CAMLG CCNG1 CD7 CDKN1B COL7A1 CSNK2A2 CTSF DCLK1 DKK3 DNAJC12
DUSP4 EFNA1 EGFR EGR2 EIF3E EIF3L EIF4B EPAS1 F8 GAB2 GABARAPL1 GOLGA8A GOLGA8B GOLGA8H H2AC6 H2BC5 HBP1 HEBP1 HERC6 HSD17B11 ID4 IFI6 IFITM1 IGBP1 IGFBP7
IKZF1 IMPDH2 IRS1 IRS2 ITGA3 KCNMA1 KIZ KLHL24 KRT17 KRT20 KRT7 LAMC2 LDOC1 LETMD1 LGALS3BP LTBP3 LXN LY75 MAFF MET MGLL MINDY1 MTMR11 MYOF NEBL
NOP53 NOTCH1 NT5E OFD1 OGT OPTN PAPSS2 PDCD4 PGLS PIK3IP1 PLCB4 PNRC1 PSD3 PTPRN2 QPCT RELB RGS5 RPL27A RPL36 RPL38 RPS14P3 RPS27L RSRP1 SAT1 SCG5
SNHG32 SOX4 SSPN TCIM TFPI2 TIPARP TNFRSF10B TOX3 TPM2 TRAPPC6A TRPC1 TXNIP XIST YPEL5 ZBTB20 ZNF277

Down-regulated or lower (144):
ACAT2 ANP32E APP ARG2 ASF1B ASPM ATAD2 AURKA AURKB BIRC5 BRCA1 BUB1 CA2 CCNA2 CDC20 CDC25A CDC6 CDC7 CDCA3 CDCA8 CDK1 CDK2 CDKN3 CENPA CENPE
CENPF CENPM CENPN CENPU CEP55 CIT CKS1B CKS2 CSTA CTSZ CXCL14 DBF4 DHCR24 DHFR DLGAP5 DSCC1 DTL E2F8 ESPL1 EXO1 FANCI FEN1 FKBP14 FOXM1 GINS1
GINS2 GINS3 GMNN GRWD1 GTSE1 H2AX HAT1 HBB HJURP HMGB2 HMMR IARS2 IGFBP5 IL1RN KAZN KIF11 KIF14 KIF15 KIF18B KIF20A KIF4A KRT13 KRT4 LMNB1 LMO4
LTF MAD2L1 MAL MAPK13 MCAM MCM10 MCM3 MCM5 MCM6 MELK MKI67 MYBL1 MYBL2 NCAPG NCAPG2 NCAPH NDC1 NEIL3 NEK2 NUSAP1 OIP5 ORC6 PBK PCLAF PHGDH
PITX1 PLAC8 PLK4 POLA2 POLE2 POLR3K PRC1 PSPH PYCR1 RACGAP1 RAD51 RAD51AP1 RAD54B RFC2 RFC3 RFC4 RMI1 RPA3 RRM2 RRP15 S100A8 S100A9 SHCBP1 SKP2 SMC4
SPC25 SPRR3 STRA13 SUV39H1 TACC3 TIMELESS TIPIN TK1 TPX2 TRIP13 TUBG1 TYMS UBE2C UCHL5 USP1 VRK1 WDHD1 YKT6 ZWINT
